Organism: Homo sapiens
Source: Harmonizome dataset LINCS L1000 CMAP CRISPR Knockout Consensus Signatures
Set type: gene perturbation
Association: gene-gene associations by differential expression of gene A following perturbation of gene B
Measurement: gene expression by L1000 assay

Increased expression (249):
MAGEA3, THBS2, ATF3, STK10, ASPN, SCGB2A2, C3, SCGB1D2, MAGEA12, FABP4, CFB, S100A8, XIC, MMP11, SNAI2, IFI27, LRRC15, ADD3, AEBP1, CXCL8, NVL, CTSK, AKAP12, DNAJA3, LEF1,
TNFAIP3, SERPINF1, COL11A1, EIF5A, GCH1, JCHAIN, CLEC2B, SCGB2A1, DCN, PLIN2, APOB, PCK1, GNAS, CD36, KRT15, VTCN1, NNMT, SGK1, PRAME, MAGEA1, KLF2, S100A7, SFRP4, AZGP1, ROBO1,
RGS16, CILP, PDGFRA, IER5, APOBEC3B, DDIT3, SSX1, SAT1, SLC38A2, ORM1, LUM, INHBA, BTG3, LCP1, CD83, LINC00623, SELL, KRT23, KRT19, ADIRF, SYNE3, CFI, LCN2, SERPINA3, HIRA,
APOA1, GPM6B, DHRS2, LMO2, PCOLCE, COL10A1, S100A9, NFKB2, TSC22D1, CEL, DMTF1, IFI16, MDK, MYH10, ARPC1B, CRABP2, PLAAT4, SLC1A1, UGT2B28, SLPI, SERPINA5, SERPINA1, BEX4, H2BC12, H2BC5,
IKBKE, TIMP3, ALB, H1-2, C1orf115, PEG10, SNX10, GDPD5, APOH, G0S2, EPCAM, ECM2, GREM1, PSMB9, BIRC3, UTP14A, ADH1B, PIP, TRPV2, PDIA3, RGS1, KRT14, APOC3, DCT, CD58,
PLAT, NTRK2, FEZ1, SLC26A2, MMP9, F12, ATP1A1, DNAJC7, TFRC, KRT5, CAV1, ARHGAP15, OSER1, EGR1, BTN3A3, CXCL12, ARHGDIB, TMT1A, HLA-DPA1, KMO, FXYD5, PLIN1, EMP2, IFI6, MAGEA10,
GBP2, KLRB1, RAD23B, SERPINE2, PCSK6, COL6A2, CDKN1A, COG2, RARRES2, DUSP5, ITIH3, FKBP11, RPA3, CRABP1, IRF7, PDGFRL, POLR2D, DNAJC12, ARID4A, AMBP, DYRK3, MFAP3L, WDR26, HOXC6, FMO1,
NPY1R, CHI3L1, ARG1, ATP2B4, RAB29, CNN3, ELOVL5, ISG20, KIAA0040, CPB2, HEY1, COL5A2, FOSB, EGR3, ABHD17A, F3, MXRA5, SLC20A1, AHSG, SDF2L1, ICAM2, CXCL2, CNIH4, ZFPM2, ZNF652,
EXT1, CLDN7, MT1E, LRRC17, CXADR, SGCE, IL7R, EVI2A, GRB7, FN1, HLA-DQA1, BTN3A2, MAGEA4, ADIPOQ, DLD, CXCL14, PDAP1, GARRE1, SPARC, LY75, RHOB, ERAP1, SLC5A6, ACOT13, TTR,
APOA2, KLF9, ASNS, LGMN, NID1, LMCD1, LGALS13, YRDC, FGB, EMP1, KRT18, BTG2, MAFF, BCHE, RGCC, COMP, SORD, FRZB, NCALD, CLEC11A, CREM, PPP1R15A, ABLIM1, MAX

Decreased expression (250):
EIF1AY, RPS4Y1, KDM5D, FBN2, MYBPC1, ENPP2, ACTC1, SNAP25, IMPA2, LGR4, NPY, PLBD1, BASP1, RBM47, DES, ADGRL2, TFF1, GSTT1, CHGB, ABCC3, OLFM4, GRN, DDX3Y, ATP2A2, BMP2,
DRAM1, PCNA, SRC, AOC1, GLS, DAPK1, FZD5, DNAJB6, TSPAN8, TMPRSS2, CRYBG1, SETBP1, PPP1R3C, HPGD, COL4A6, NBEA, CKM, HNMT, ENC1, EFNB2, KBTBD11, PCP4, SPINT2, NDNF, APLP2,
SIRT3, LRP12, FOXF1, PLPP3, KLHL41, GLB1L2, TNFSF13, PLCB4, LPCAT1, CTSE, ATP1A2, CEP55, ACTA1, MUC5B, IGFBP5, ARHGEF12, CYP1B1, SELENOP, SUCLG2, ANXA3, PCYOX1, DIXDC1, SLN, NELL1, PKM,
CEACAM5, PGC, SULT1C2, DZIP1, ITGA8, PIP5K1B, NECTIN3, MYL2, CLIP3, CALB1, SCGB1A1, KIF11, BIN1, PFKP, CEACAM6, RBPMS, HDAC4, RHOBTB1, STK39, FHL1, AKR1C3, CREB3L2, GNA14, FLRT3, CXCL5,
ZBTB18, PCDH9, CAPG, SLCO4C1, TNPO1, MMP12, RBPJ, TTN, PHACTR2, MYL1, SPTBN1, ODAM, AGR2, QPCT, WNT5A, LSM5, TTC39A, TUBB3, GSTP1, COL4A2, TACC1, ALDH2, REG3A, MYLK, IFT57,
ERBB4, TPD52L1, DUOX2, PGAM1, CIT, CTSZ, CDK2AP1, PER2, MFHAS1, AOPEP, ACTG2, LYZ, TESC, FOXG1, COL4A3, NFATC3, CSRP3, CLIP1, TOX3, CREB3L1, RAB2A, SGCG, CAPN6, ELANE, ATP8A1,
RNASE2, TPM3, LDB3, HMGB3, SMAD7, CRYM, MAP7, CADM1, PPP2R3A, POPDC3, CH25H, NOVA1, CHEK1, ME3, MYO5C, EFEMP1, CFD, USP9Y, IRS1, PKD2, HSPB8, AMACR, LMO3, TUBB4B, SPATA20,
SRSF1, PRKDC, AZU1, USH1C, TGM2, CCL18, EPHB2, FGFR3, DIRAS3, TBL1XR1, OLFM1, SERPINB8, TPM2, SNX7, TLE4, ITPR1, HBD, TNNC1, ATP9B, XPO7, RNASE1, FBP1, SLC6A14, TRIM36, COL4A5,
CDC42EP4, ALDH3B1, CDH17, GOSR1, PLS1, PCSK5, LMNB2, TRIP13, SFRP1, PRR16, STATH, MACF1, TFF2, ZBTB38, GCNT3, HSPA14, DMD, AHI1, SOCS6, ACACA, GRAMD4, HOPX, FHOD3, ADO, TMEM176B,
YWHAE, SLC4A4, DENND4C, TCF21, TUBA4A, SACS, RAB23, CETN2, NETO2, LTBP1, SMTN, SPAG1, AGPAT5, GCA, NAPA, PYGM, CRYAB, SPOCK1, DCLRE1C, AGRN, MTCL1, NDP, PRKCA, CKMT2, POLR2L

Gene list: LMTK3
lemur tyrosine kinase 3.  (NCBI Entrez Gene Database, 114783)
Link: https://ncbi.nlm.nih.gov/gene/114783
